CPC012 HT29 6H-vu0410183-2-10.0
Homo sapiens, Enrichr library LINCS L1000 Chem Pert

Set type: genes differentially expressed after treatment with a drug or compound
Resource: https://clue.io/

Up-regulated or higher (136):
AASS ABCA4 ACSF2 ACTG1 ADAM11 ADCY2 ADCYAP1 ADH5 AK2 AKAP13 AKR1B1 ANKRA2 ANP32A AP2S1 APEH APMAP APOE ARHGEF3 ASMT ASRGL1 ATP11A ATP2B1 BIRC2 BMP3 BRAP
BTBD2 BTBD3 C11orf71 C1QA C5 CA4 CACNG4 CACNG5 CARMIL1 CASP1 CCDC81 CCDC91 CCL25 CCND2 CCR9 CDH3 CDHR1 CEBPD CENPN CENPS CEP76 CFH CLN8 CNOT8 COLGALT2
CPD CREB1 CREM DCAF10 DDIT4 DDX28 DGCR11 DKK3 DNAH9 DPM2 DPYD DPYSL3 DUSP5 DYNC2LI1 EDEM3 EHD3 EN1 ERLIN1 ETV2 FAIM FAM149B1 FAM153A FBL FBXL12 FBXL6
FGF5 GABRB3 GABRG2 GNB2 GPATCH2L GPD2 GRID2 GTF2H3 H2BC10 HDAC6 HEMK1 HEY1 HIC2 HLF HNF4G HNRNPAB HOMER2 IL27RA ITPR1 IVNS1ABP JPT2 JUN KDM4B KHDRBS3 KIF5C
LAP3 MAIP1 MNAT1 MPIG6B MVB12B NABP1 NALF1 NR2F6 OR2B2 PAX4 PCDH7 PCGF2 PHKG2 PKP3 PLCE1 PNLIPRP2 PSMA2 RARB RBM15B REG1CP REX1BD RHOV SH3BP5 SNCA SORBS3
STX1A TAF4 TCERG1 TLCD3A TMEM230 TRIM13 UBE2C UBQLN2 UTP14A VWA7 YJU2

Down-regulated or lower (30):
- CYP2C9 (cytochrome P450 family 2 subfamily C member 9)
- PTK2 (protein tyrosine kinase 2)
- CHIC2 (cysteine rich hydrophobic domain 2)
- LPGAT1 (lysophosphatidylglycerol acyltransferase 1)
- CENPC (centromere protein C)
- RECK (reversion inducing cysteine rich protein with kazal motifs)
- BTF3 (basic transcription factor 3)
- EML3 (EMAP like 3)
- CDC25A (cell division cycle 25A)
- STAT5B (signal transducer and activator of transcription 5B)
- TNFRSF4 (TNF receptor superfamily member 4)
- EGFR (epidermal growth factor receptor)
- ARMH3 (armadillo like helical domain containing 3)
- GULP1 (GULP PTB domain containing engulfment adaptor 1)
- ETF1 (eukaryotic translation termination factor 1)
- MYL9 (myosin light chain 9)
- DNAJB1 (DnaJ heat shock protein family (Hsp40) member B1)
- OXCT1 (3-oxoacid CoA-transferase 1)
- ACTR5 (actin related protein 5)
- BMAL1 (basic helix-loop-helix ARNT like 1)
- HNRNPH2 (heterogeneous nuclear ribonucleoprotein H2)
- TUBB6 (tubulin beta 6 class V)
- EPRS1 (glutamyl-prolyl-tRNA synthetase 1)
- SHB (SH2 domain containing adaptor protein B)
- ADAMTS2 (ADAM metallopeptidase with thrombospondin type 1 motif 2)
- PSMD10 (proteasome 26S subunit, non-ATPase 10)
- COPB2 (coat protein complex I subunit beta 2)
- LHCGR (luteinizing hormone/choriogonadotropin receptor)
- CASP3 (caspase 3)
- EIF1 (eukaryotic translation initiation factor 1)
